Organism: Homo sapiens
Source: Enrichr library HDSigDB Human 2021
Set type: gene signatures collected for Huntington's disease research
Resource: https://www.hdinhd.org/

Genes (34):
FLT1, PTTG1IP, SARAF, EGR1, IFI27, COL6A1, ERRFI1, TUG1, CCN2, EMID1, MMP12, USP41P, HSPA1B, IFI27L1, LTO1, OGN, LYPD2, HSPA1A, OASL2P, RHOJ, RAB31, PRKCI, USP18, ZBED3, CRYM,
GPNMB, PRKCZ, EPAS1, IFI44, ELN, CSRP2, PLEKHA4, IFI27L2, SNRNP35

Gene set: Genes Changed In Dorsal Root Ganglia Of Dox Treated FRDAkd Mice At 16 Wk GSE98790
Study: GSE98790
